CPC012 PC3 6H-BRD-A50388635-10.0
Homo sapiens, Enrichr library LINCS L1000 Chem Pert

Set type: genes differentially expressed after treatment with a drug or compound
Resource: https://clue.io/

Up-regulated or higher (31):
- ADH5 (alcohol dehydrogenase 5 (class III), chi polypeptide)
- AKT1 (AKT serine/threonine kinase 1)
- ANO10 (anoctamin 10)
- AP2S1 (adaptor related protein complex 2 subunit sigma 1)
- APC2 (APC regulator of Wnt signaling pathway 2)
- APOE (apolipoprotein E)
- BCR (BCR activator of RhoGEF and GTPase)
- BIRC2 (baculoviral IAP repeat containing 2)
- BZW1 (basic leucine zipper and W2 domains 1)
- CBFA2T2 (CBFA2/RUNX1 partner transcriptional co-repressor 2)
- CDKN2D (cyclin dependent kinase inhibitor 2D)
- CETN1 (centrin 1)
- COLGALT2 (collagen beta(1-O)galactosyltransferase 2)
- DDX28 (DEAD-box helicase 28)
- DICER1 (dicer 1, ribonuclease III)
- DNPH1 (2'-deoxynucleoside 5'-phosphate N-hydrolase 1)
- DPY19L2P2 (DPY19L2 pseudogene 2)
- EED (embryonic ectoderm development)
- FBXL6 (F-box and leucine rich repeat protein 6)
- FOXC2 (forkhead box C2)
- GNAS (GNAS complex locus)
- GRN (granulin precursor)
- HEBP1 (heme binding protein 1)
- KLHL21 (kelch like family member 21)
- KNOP1 (lysine rich nucleolar protein 1)
- MBD3 (methyl-CpG binding domain protein 3)
- NKAPD1 (NKAP domain containing 1)
- RAP1GAP (RAP1 GTPase activating protein)
- TLCD3A (TLC domain containing 3A)
- ZNF839 (zinc finger protein 839)
- ZNF93 (zinc finger protein 93)

Down-regulated or lower (45):
- ACAA2 (acetyl-CoA acyltransferase 2)
- AFF1 (ALF transcription elongation factor 1)
- AKAP13 (A-kinase anchoring protein 13)
- AMDHD2 (amidohydrolase domain containing 2)
- API5 (apoptosis inhibitor 5)
- AURKA (aurora kinase A)
- CD3G (CD3 gamma subunit of T-cell receptor complex)
- CNOT7 (CCR4-NOT transcription complex subunit 7)
- COPZ1 (coat protein complex I subunit zeta 1)
- COX7A2 (cytochrome c oxidase subunit 7A2)
- CREB1 (cAMP responsive element binding protein 1)
- DEFB1 (defensin beta 1)
- EDA2R (ectodysplasin A2 receptor)
- EPS8 (EGFR pathway substrate 8, signaling adaptor)
- FGA (fibrinogen alpha chain)
- GOLGA2 (golgin A2)
- HMBS (hydroxymethylbilane synthase)
- ITGB3 (integrin subunit beta 3)
- LINC00339 (long independently transcribed non-coding RNA 339)
- MAPKAPK2 (MAPK activated protein kinase 2)
- MFNG (MFNG O-fucosylpeptide 3-beta-N-acetylglucosaminyltransferase)
- MRPS2 (mitochondrial ribosomal protein S2)
- NPBWR2 (neuropeptides B and W receptor 2)
- NPEPL1 (aminopeptidase like 1)
- PKLR (pyruvate kinase L/R)
- PMP22 (peripheral myelin protein 22)
- PMPCA (peptidase, mitochondrial processing subunit alpha)
- PPP1R14B (protein phosphatase 1 regulatory inhibitor subunit 14B)
- PRAF2 (PRA1 domain family member 2)
- QTGAL (queuosine-tRNA galactosyltransferase)
- RARB (retinoic acid receptor beta)
- REEP4 (receptor accessory protein 4)
- RPA1 (replication protein A1)
- RPL18 (ribosomal protein L18)
- RREB1 (ras responsive element binding protein 1)
- SLCO5A1 (solute carrier organic anion transporter family member 5A1)
- SOX11 (SRY-box transcription factor 11)
- ST3GAL6 (ST3 beta-galactoside alpha-2,3-sialyltransferase 6)
- WNT7A (Wnt family member 7A)
- WSB2 (WD repeat and SOCS box containing 2)
- ZNF783 (zinc finger protein 783)
- ZNHIT2 (zinc finger HIT-type containing 2)
- ZNHIT3 (zinc finger HIT-type containing 3)
- ZSCAN18 (zinc finger and SCAN domain containing 18)
- ZSCAN2 (zinc finger and SCAN domain containing 2)
